CRCGN014_HEPG2_24H:H04
Homo sapiens, Harmonizome dataset Carcinogenome Chemical Perturbation Carcinogenicity Signatures

methacrylonitrile 41.8 um perturbation at 24 h in HEPG2 (Carcinogenome)

Set type: small molecule perturbation
Association: gene-small molecule perturbation associations by differential expression of gene following small molecule perturbation
Measurement: gene expression by L1000 assay

Increased expression (27):
CXCL2 PPARG CXCR4 TIMM22 NFATC4 MYLK CHMP6 RELB STAP2 SNAP25 KCNK1 EPHB2 GPER1 NR1H2 GSTZ1 KDM1A CYCS TMEM176A NENF CHN1 LRRC20 FOXO3 TMEM176B SNTA1 SRC
ECHDC2 STIMATE

Decreased expression (26):
IARS2, SLC7A5, CCNB2, PCNA, FAIM, GOLT1B, ABL1, ISOC1, LDHD, POLR2I, NT5DC2, CNDP2, CHMP4B, HEATR1, FBXL12, MMP2, CRK, OXA1L, ACLY, ZNF514, CPSF4, GNAS, PPOX, TSEN2, PGM1,
PARP6
